Gene set: CRCGN008_HEPG2_24H:O06
Species: Homo sapiens
Database: Harmonizome dataset Carcinogenome Chemical Perturbation Carcinogenicity Signatures
Description: geldanamycin 0.62 um perturbation at 24 h in HEPG2 (Carcinogenome)
Set type: small molecule perturbation
Association: gene-small molecule perturbation associations by differential expression of gene following small molecule perturbation
Measurement: gene expression by L1000 assay

Increased expression (1000):
CDPF1, P4HA2, HSPA1A, TWF2, H2BC21, DUSP14, TIMP2, UBE2L6, BAG3, ASB7, LOC122526780, FBXO7, CARMIL1, DNM1L, CGRRF1, CDK7, BNIP3L, HSPB1, PRKCD, MOK, SLC35A1, INPP4B, BIRC2, LCN2, FOXO4,
SHB, ABL1, H2BC12, CYTH1, ZNF362, FRS2, TNIP1, KIT, STYK1, CTNND1, YPEL5, NR3C1, MYEF2, BLCAP, ZDHHC7, VAV3, UGDH, NUDT9, BCL2L11, CNOT8, NCK2, WASF3, BMP3, TP53BP2, P2RY10,
FAM20B, ADAMTS8, TM9SF3, TM9SF2, FRMPD4, HUNK, PNKP, GOLT1B, NCOA3, PHAF1, TMEM109, C5AR2, MKRN1, TERF2IP, DNAJC15, GDPD5, SPOCK3, BEST2, DHRS7, FASTKD5, MYO10, CIRSR, TRIM11, SRC, VHL,
SPAG7, SLC35F5, KIRREL1, SACM1L, ADRB1, CASS4, CA4, LAPTM4A, P2RX2, GPR85, USP3, KIAA0408, ATG14, BAHD1, BCL7B, HAPSTR1, EPN3, RALB, KLF3, KCNK1, ATP2C1, TAF13, PTPN1, ZSCAN2, ANKS1B,
BTBD7, DCTN3, H1-5, BAD, SYNE2, INHA, IGFALS, SESN1, ASIC2, FBXO22, CCDC186, KHDRBS2, PKD2L2, B3GALT5, LPAR4, FABP2, CORO1A, TBR1, TXNL4B, MLLT11, OSGIN1, DSTYK, CPLX3, PTMS, FBXO11,
FOXB1, ORC4, CACNA2D1, BMPR2, CEMP1, KCNA4, CAPN1, ZNG1A, ZIC4, NME8, SMIM40, CUX2, PGM5, CLDN14, NSDHL, ETV3, NDUFAF5, SPTBN2, ANO10, INSL5, TLX3, POU3F4, FLT4, TCAP, MTRF1L,
DNAJC28, ZNF749, TLK2, ATP1B4, AKAP5, SEMA6C, HMHB1, IGF2BP2, TNNT1, DNAJA1, JUP, PPM1A, ZFHX3, EFCAB14, FEZF2, SGCB, MTUS2, RBM34, IGF1R, ATP11B, CSNK1G1, EYA3, CEP97, RGPD1, MSMB,
GPR162, CPLX2, BCAP31, ATP1B1, SCAI, IQSEC2, ZXDB, TMEM212, CYSLTR1, NRDE2, GRIA1, RAB11FIP2, B3GALT2, GLUL, CABP2, VN1R1, DUSP21, TENT4A, SETD2, ZNF254, CETN2, NEUROG3, ZBTB7C, TSC22D3, HOXA2,
USP7, VPS53, IKZF2, ZNF16, ZMYM5, PYGO1, AP4E1, PURG, MNS1, MACO1, DLGAP1, ACP3, TMLHE, FOXD2, MTCH1, SSTR2, ANXA11, GNAI1, CABP5, SKP1, MYO5A, UBQLN2, SNX3, TESK1, RERE,
IST1, ATG16L1, QSER1, GCNT4, OPRD1, ZNF250, NHERF2, BCO1, SLC2A4, H1-3, SLITRK2, LRPAP1, AMELX, MPZL1, PRDX5, CD200R1, GRINA, SSTR3, POU1F1, SPACA1, DDHD2, SCN2B, MCHR1, TBKBP1, GRM5,
AHDC1, SLC8A2, ULK1, SPTLC2, NKAIN1, OR3A2, GABPA, HDAC2, PDE6H, AP1G1, SSBP3, TAF1, GLRA1, ZNF248, ADGRF1, GLP2R, MTMR7, GABRA3, HHLA2, RBP3, PSMD9, GBX2, RNASE7, HBP1, MS4A12,
KIF1C, RAI1, ACOXL, PAK4, SPSB3, MUC4, MBTD1, PHF13, EED, PLSCR1, HMGCR, EIF4A2, PDE11A, HPGDS, TRIM49B, CCT8L2, CACNA1C, CD177, SOX14, KAT6A, SHANK1, MLNR, RCE1, ABHD4, OSER1,
F11R, SRD5A2, ZKSCAN8, BCL2A1, ZNF350, VPS50, COQ8A, ELOA2, ADRA1A, EXD3, DRD1, ZNF675, PHC3, ZNF214, RNF11, IL2, NPDC1, NCK1, MSH4, TNFSF18, CCNA1, ADAM28, ZNF132, PPP2R5A, SAP30L,
NOX3, BDH1, ST8SIA3, KDM5A, CCDC69, ELK4, CUL2, HSPB3, EFNA2, ASCL1, ERP44, EFNB1, TMEM50A, GRWD1, RAVER2, TAS2R7, PBOV1, GABRD, KLHDC10, CHD6, HOXB3, ZNF234, TLR3, ABI1, RAB11FIP1,
H2AC25, AFF3, DCAF6, MMP26, MILR1, ADAMTSL4, BRSK2, RNF103-CHMP3, TWSG1, ZMYM6, NRBP1, OR7C1, NLGN3, KCTD5, B3GALT1, CLSTN3, RFNG, MC3R, TAF7L, ANO2, P2RX6, BSN, TNNI3, PPIAL4H, ATP6AP1,
PIK3CA, UNC13A, SPO11, SYNPO2L, PIP5K1C, LRRTM4, ITM2C, CCDC144A, ARHGAP28, SLC35F2, ZNF358, TEX12, ATPAF2, PNMA3, PDE5A, WDR82, MAGIX, AGER, CFAP43, RGS10, HMG20B, ZNF205, KLRB1, NIPAL3, ZNF440,
NAPG, KNL1, IGHMBP2, IFT22, IFRD1, STIMATE, TRPC3, HTR1E, TRIM49D2, PPP1R13B, HSP90AB1, CABP1, TRPC7, CRX, SPATA31C1, NPHP1, SGCG, CDC14A, KLHL7, ECD, HPCAL4, USP53, INVS, HTRA1, UBE2G1,
NFATC4, TAS2R10, SUMO1, PRKN, ASIC4, TLL1, SP100, IMPG2, PRMT8, FSTL4, HIC1, CFAP68, ARHGEF3, CAMSAP1, AKAP6, RAG2, YIF1B, HRH4, KRTAP9-9, DGKE, CTAGE1, RNF114, LCOR, ECE1, GRIK4,
KLHL36, ZNF585B, PTK2, DEF8, PYY, ZNF780B, FGF12, RAD51B, RASAL2, FBXO40, NSD3, LINC02854, AFF4, STK17B, DRD3, ZNF174, HES2, SEMA3D, H2BC14, CHRNB4, GHR, CHERP, GNGT1, FAM135A, MMP7,
EXOC6B, LAMA4, GABRG3, CNKSR2, KCNV2, MCF2L2, FN3K, SARAF, RFX3, ZNF674, SRFBP1, IQCC, MYOM1, H2AC6, PTPRS, FGF8, IL17F, PPIL6, XCR1, KRT5, HTR5A, HOXD13, ZNF221, ALX4, TIGD6,
ZFYVE9, GMPR, GABARAPL1, SPI1, SSTR1, PDE6C, EXOG, BRINP2, TBX4, TACR1, GLRA3, NGRN, FOXL1, PPARGC1B, CATSPERH, PAGE4, PRDM9, ASTN2, ACSM3, TEF, THNSL1, SLC5A4, CTSD, PKNOX1, POU6F2,
ZNF263, NTN3, BNC1, MKRN3, RFPL1, SLC11A2, CCDC134, SACK1E, NKX6-1, OR2H2, ZNF37A, HTR3B, ZNF407, MYL7, TIMM22, TPM2, AMN, IL3, CDKL5, MROH9, RAD21L1, CREBBP, MAX, GRM7, TNNI1,
TLE5, ADGRD2, IGF2R, CYSLTR2, EOLA1, ADAMTS20, CAMK4, CNPY3, UBE2L3, KITLG, MAGEB3, PDE12, SH2D3C, ZNF157, RYR2, MATK, KCMF1, ANP32D, OGA, RABL6, CTNNBL1, MBTPS1, CCT8, NR2C2, AANAT,
IFNA6, ATP6V0C, TMCO1, LAMB4, SLC15A3, TUT1, RAB3A, TBX6, LRIT1, USH2A, SUV39H2, SYF2, KCNH6, GOLGA6B, SPIN2A, COQ8B, SLC12A5, LAMTOR3, MYOZ2, GPATCH2L, PLA2R1, PHF14, CMA1, DUSP4, USP46,
CA3, MED25, FOXC2, ARRB1, GABRA1, PLCH2, ZNF394, ST8SIA2, HSPA1B, OR2W1, S1PR5, GNRHR, OR7E24, FOXE3, KLK2, ISOC1, GAN, TAPBP, RAB40A, NR5A1, COL4A6, MYF5, SOX1, EMC10, SPATA1,
OXCT1, COMMD9, SGCD, SLC9A2, CCR6, CCNG1, SSTR5, TXNIP, RNF125, MAPKAPK2, ZNF75D, MMP2, GDI2, CNGB1, MAP1LC3B, SCNN1B, WNT8B, PRKCE, ARHGAP6, DDI2, S100A5, FBXL7, SPRYD7, CD63, ATOSB,
ADPRM, CCL24, ADRA2C, IKZF5, PPARA, SYNPO, IMPG1, BAZ1B, SRCAP, FOXJ3, TMEM132A, TRIM38, TAPT1, ATXN2L, OLR1, AFDN, NRXN3, FASN, PTTG2, H1-2, DCTN4, OR2B2, MAP4, KIF24, ATG5,
GTPBP10, NTAN1, ANXA8L1, TRIM31, RASSF8, MALT1, PARP1, SRP14, FMR1, GNAT1, UBXN7, CDK17, PDHX, TGFB1, GABRB2, PLA2G2F, AHNAK, NRXN1, IL18RAP, COL17A1, FOXD3, LBX1, MMP25, ZBP1, GRIK1,
ELF4, CBLIF, CAPN9, RPS3, MAGEC3, H2AC19, FAM204A, PPEF2, RPS6KA1, IL26, ANKRD44, WDR33, B4GALT5, DLL3, DGKB, NDUFA5, SPTLC3, SLC22A5, CYP2A13, GPR25, WDR47, TBPL1, LYRM9, KRTAP2-3, ATP4B,
LAMTOR5, PRICKLE3, PDCD1, MAPRE3, SLC9A3, PDE4D, PARD6B, OBP2A, TAS2R9, IRX4, SPICE1, GID4, LSP1, TPM3, PHF24, MTSS2, NDEL1, SLC5A7, SIX2, ZC3H3, STUM, SUN2, CRYGB, ZFP64, PPARD,
PTPN2, SLC28A3, RAB8B, CDKL1, BBX, TRPC5, SENP7, UNC119B, ZNF493, OR3A1, OPN1SW, ZFX, OSBPL2, ALOXE3, SCN7A, TAAR5, ZNF460, THAP9, RIPK4, GPR87, GRIN2B, OR2F2, GABRQ, GSC2, ADCY10,
CAPN5, CSDC2, MCF2, MGAM2, POU4F3, HSD17B11, OBP2B, H2BC17, ZNF80, HSBP1, PLEKHA2, CDK5R2, TRPM6, OTULINL, PAPOLB, LTB, GUCA2B, PEDS1, ZNF225, GFOD1, SNW1, JPH2, LY6E, P3H2, FLT3LG,
SCGB1A1, TUBA8, STXBP6, CLCA4, LINS1, CNTN5, GCM2, PLEKHO1, OR11A1, GPR173, CCDC121, HCRT, GIPR, RNF19A, TMEM35A, SYN3, CDC40, TRMT9B, FTH1, PI3, WFDC1, SLC25A30, ADH5, ARMCX4, PIK3C3,
CASP10, BAZ2A, LSM1, ZNF391, COX6A2, SEPTIN5, ZNF667, CEACAM7, CSK, MRTFA, SOD1, ONECUT1, GNB5, ARMC9, ADCYAP1R1, SLC26A1, CD22, PLCL2, CDKN2D, BRCC3, ILRUN, ATP8B3, OR7A10, ZNF646, KCNH1,
NPY2R, USP6NL, NECTIN1, SAA2, IQSEC3, DLX6, CAPN11, MARK4, ZBTB5, KCNA2, MYCT1, NALF1, ZNF304, OR2J3, TSPAN1, CELF3, ATXN3L, PCDHGC3, PCDHGA11, WIPF2, FRAS1, SH2B3, NEUROG2, WNT7B, IL1B,
FAM124B, LBR, GNB1L, SIX3, DOC2B, TRDN, PTPN21, RTF2, TBC1D15, H2BC5, EXO5, MMAB, MXI1, FBXW11, JPH3, PLSCR2, RRAS2, CYTH3, APOBR, DENND4C, NCOA4, PPP6R1, NEURL1, JRK, FAABTP,
ATRNL1, PLCH1, GJD3, FCMR, AP3M2, CSRNP3, YARS2, EDDM3B, PRCP, STAU1, TEX13A, MLLT1, IL15, N4BP3, PLEKHH3, MYH15, ZC3HAV1, ENTREP2, CYP7A1, EPB41L4A, H2BC6, BICRA, ST3GAL4, ZZEF1, IFNA5,
CNTNAP3B, TTLL10, OR1E1, RPE65, FBXO34, TULP1, CA8, NXPE4, HSD3B2, RGS12, BAG4, IFNA8, SMAD9, OR2J2, H4C7, MAP3K7CL, LOC124903372, CPB1, YME1L1, PRKRIP1, AGBL3, YTHDF1, TMEM50B, GRHPR, TESPA1,
STS, RNLS, CDKN2B, ACTR8, ARHGDIG, TNF, GP5, ZNF286A, LHCGR, TAS2R8, LPCAT4, AREL1, CFAP410, KIFAP3, VCP, RAP1A, LMAN1L, TNP2, PARVA, SMARCD2, ZBTB22, APBB2, ATP2B3, UCP1, CD101,
MEF2D, FAM110D, DOT1L, FBN2, BCAM, MAP3K13, LMTK2, NTSR2, EDDM3A, RBM38, GPC1, SNIP1, PLP2, NOVA2, QPCTL, CACNG2, NPBWR2, LRP1B, ITGB1, FOXL2, ACVR1B, PPP1R3A, ARK2N, ENTPD2, NEUROG1

Decreased expression (644):
ZDHHC6, GALE, TLCD3A, CDC20, MRPL12, PLS1, ANKRD10, SLC5A6, C2CD5, STUB1, CNDP2, PPP2R3C, TCERG1, ASCC3, MRPS16, CETN3, CDK4, IER3, TIMM9, MYC, ABCB6, TUBB6, DUSP6, POLR2I, DSG2,
ARFIP2, RUVBL1, PAFAH1B3, INTS3, RSU1, AURKB, CHMP4B, NIT1, HMGA2, ZW10, LSM6, ADO, SKIC2, ELAC2, CCDC86, FABP5, NENF, TSPAN4, DDB2, CDC45, PYCR1, PCK2, PIK3R4, PSMG1, CDK1,
TRIB1, MAPK13, TRIB3, PECR, NFIL3, SUV39H1, CPSF4, HEATR1, ACOD1, MYBL2, DPH2, POLE2, STAMBP, RXYLT1, CCNA2, IARS2, SCAND1, STX4, ITGAE, NLRP2B, ETFB, SLC37A4, NFKBIA, AGL, IFRD2,
COG4, DHX29, PSRC1, PUS1, CD320, CHMP6, UBE2A, TRMT13, PLEKHJ1, MTERF3, ALG6, UBE3C, MYLK, FAM216A, ASF1B, SERPINE1, TOP2A, EXOSC8, GNPDA1, CENPX, NDUFAF3, EGF, ARHGAP1, NOC3L, CPNE3,
TXLNA, OXLD1, FIS1, LCMT2, PREB, ZNF593, PMM2, MRTO4, ICAM1, STK25, ABCE1, COA4, SPG11, METTL1, PMS1, MTG1, SRMS, ATP5MC1, MCM3, ASPSCR1, ACADM, CCP110, BYSL, CCNB1, SLC35B1,
DPM2, FARSA, CBR1, BCS1L, TFB1M, DCK, SLC25A32, EIF2B4, PPARG, TIMM10, BCCIP, GLRX, PAGR1, BIRC5, KIF14, CASP8AP2, CTPS1, RMDN1, MCM10, KEAP1, FPGS, TMEM147, AP1AR, MUS81, ENOPH1,
RIOX2, RPP38, NUP85, POLA1, SLC39A4, PCMT1, QTRT1, PEPD, EMC9, NIPSNAP1, EGR1, POP5, USP11, TRAPPC12, KHDC4, SLC50A1, CDK2, NDUFAF4, TNNC1, TIPIN, ZBTB35, GTF2H5, MTO1, AKAP11, RPA3,
DTYMK, IDE, CDCA4, AARS1, SNRNP40, SLC25A10, SNF8, ZWILCH, CENPM, HACD3, ARMC1, AKAP8, VARS1, AZGP1, DUS1L, CDC7, DDX56, RMI1, SRRD, CCDC90B, TRAPPC4, BAX, DAZAP1, DNA2, SLC38A10,
BAG2, PPCS, DFFA, RPIA, IPO4, SLC25A13, NOC2L, PPP3CB, ALG5, POLA2, S100A13, RRP12, TMEM185B, SERPINB1, PDCD11, PRR3, ATIC, POLR2L, RFC5, CDC6, FOS, NDUFB1, PIPOX, TUBG1, NHLRC2,
AK6, COQ4, PDSS1, POLE, CSTF3, POLR3K, MSH5, POLD4, LMCD1, RNF128, WDR43, PPRC1, CEP55, NAP1L4, ORMDL2, MSANTD2, COA3, NUP107, HEBP1, STT3A, ZNF83, MCM5, NPLOC4, GTPBP8, NT5DC2,
RAP1GAP, FOSL1, RELB, AGA, CYBC1, GEMIN6, EEF2KMT, TBC1D31, PAM16, SRP54, WDR77, SEH1L, FOXK2, PGAM4, ZNF76, AKR7A2, HSD17B8, LOC128966622, PCYT2, AKAP12, UCHL5, FIBP, TBP, B3GAT3, DHRS4,
RRS1, ABCC2, BRCA1, NCAPG2, ZPR1, CUTC, SYMPK, PIGF, MRPL57, SPDL1, DNPH1, MRPS7, NDUFS7, TOPBP1, POLR1G, IBTK, ICAM2, WDR18, SENP6, FANCI, NDUFB4, ZNF692, ASPN, WEE1, TRIM27,
ST6GALNAC2, MRPL17, GPX4, MDN1, TASOR, ACY1, GK, PIGG, TOMM6, SRSF2, THTPA, IMPA1, ASTE1, MAPK9, CIDEB, NDUFS6, NHP2, MICU2, SQSTM1, KLHL9, ZWINT, TFDP1, MEN1, SCG2, TERF2,
SMYD5, AIMP2, PCM1, MYCBP, TRIP13, AGAP4, CAVIN3, ENDOG, NUP88, ELP5, MCM7, MRPL23, TMEM35B, SLIRP, DECR1, SNX17, TMEM208, DERA, MANSC1, GMPPB, YARS1, BOLA2B, TDP1, CARD8, LYSET,
ANAPC10, RFC4, PRMT3, A1CF, PRKDC, DHFR, PIH1D1, TIMM8B, UQCRQ, PYGL, MAT2A, SHMT1, HMMR, GCHFR, MEPCE, GSTA4, PHF11, ICE2, DCPH1, PTER, DAPL1, GATM, CBR4, TP53RK, CENPS-CORT,
NSMCE4A, LOC124908558, NCAPH, DNAJC11, GALK1, KLC3, AGMAT, HNRNPC, PLAU, DND1, GTF2E1, MEA1, PHF10, TTC4, TMPRSS3, NOP16, ENTR1, NOP14, MACF1, NEK4, GPATCH2, OIP5, RRP9, PHKA1, EXOSC5,
ZBTB24, URM1, WFS1, CDCA8, PEX12, RRAGD, RWDD2B, MRPS33, EXO1, SCAF8, LOC124907782, CHST2, PAICS, MORC2, CARS2, SURF2, WDR3, MPV17, ZBED5, RBM15B, UFL1, ZXDC, THOC6, MRPS17, ZNF518A,
CISD1, LRRC20, HGH1, SDR39U1, COPS7A, COX17, TBC1D10C, ENTPD6, ADI1, THADA, GMPPA, INTS6, SLC35A5, ASF1A, ARHGAP5, NDC1, ABHD6, ARGLU1, ZNF302, DNASE1, BOLA1, ENOSF1, C5, NT5E, PLS3,
SUPT20H, TASOR2, GLB1L, PDE6D, PUS7, DCXR, ARB2A, STX10, FASTKD3, PXMP2, SLC25A11, TM2D1, GTPBP6, BATF3, TMEM267, ADSS2, CAPRIN2, STK26, TAF1A, BLTP2, CNN3, NDUFC1, PPFIBP2, CIAPIN1, SUZ12,
LRFN4, BBS1, HOOK2, SLC20A1, ZNF146, FAIM, MAK16, SRSF7, PEX10, CCDC92, SCCPDH, NDN, PPY, ZNF638, NUP42, GADD45GIP1, VMP1, MSTO1, MRPL3, ZNF672, ARAF, PLAAT3, CYFIP2, NCLN, WASHC3,
OXA1L, TEDC2, CKLF-CMTM1, LIF, APBA3, SEC23IP, ANTKMT, PFAS, HACD1, HGS, CRY1, TACC3, SHTN1, NUP62, POT1, UGGT2, POLD1, MYO18A, ACOX2, EXOC3, NUP155, SECISBP2, NLRX1, ICAM3, NDUFAF1,
NACC2, GFUS, LBHD1, FBN1, SOAT2, STAP2, MXRA8, AK8, PSMB10, EEF1AKMT3, CEBPA, LAD1, WDR46, MRPL34, TTC27, FN3KRP, PIR, GINS4, WDR12, LYPLA2, TSNAX, E2F5, NME1, RPRD1A, EPRS1,
ZNF200, F2R, AP1M2, CRISPLD2, TK1, SERPINI1, GEMIN2, FBXL4, NOP2, PPIP5K2, DDX19A, TIMM13, BARD1, TCTN3, DPY19L1, S100PBP, ASPM, COMP, PAQR3, MYCBP2, DHRS2, EBNA1BP2, GPS1, ZMIZ1, PGAP2,
GTF2H1, XPO6, PPP1R14B, CCN2, U2SURP, GSTZ1, DPAGT1, TECR, RBX1, PNPO, ABHD14A, BTAF1, TOM1L1, EIF2S1, PNN, ERO1A, SLC35G2, MINDY1, DDTL, SACS, APPBP2, MST1R, TBC1D8B, ECT2, FAM114A2,
MGP, ILF3, MAGED4B, ATP5F1D, FOXN3, TIMM23, GAMT, PRR7, GAA, PPP2R3B, DENR, MCAT, CDC25B, NDUFB3, DNMT1, RRP7A, CDK5RAP3, IL17RB, TMCC1, SLC30A9, TUBGCP3, KIF4A, ATRAID, MTREX, GCFC2,
TAF1D, MRPL30, TCEAL4, USO1, PTPRM, MRPS31, DSN1, SLC7A9, ABCF1, MYO5C, NUP43, TCTN1, SNX11, PIBF1, WASHC5, MSRB1, ITPA, DNAJC13, LRIG1
